# BRD-K28296557_Akt inhibitor IV_NCIH596_6.0_h_10.0_um

Organism: Homo sapiens
Source: Harmonizome dataset LINCS L1000 CMAP Signatures of Differentially Expressed Genes for Small Molecules
Set type: small molecule perturbation
Association: gene-small molecule associations by differential expression of gene following small molecule perturbation
Measurement: gene expression by L1000 assay

Increased expression (128):
1060P11.3, AARS1, ACP3, ADAMTS1, AGR2, APOD, ARHGAP29, ARL4A, ASNS, ATF3, BIRC2, BTG1, CA2, CADM1, CBLB, CCN1, CCNB1IP1, CCNG2, CCNL1, CD55, CDC42EP3, CEBPG, CHIC2, CITED2, CKS2,
CLDN10, CPE, CSTA, CXCL2, CXCL3, CXCL8, DDIT3, DDX10, DNAJB9, DNAJC6, DUSP1, DUSP6, DYRK3, EDN3, EGR1, EGR2, EGR3, F2RL1, FGF13, FGL2, FMO1, FOLR1, FOS, FOSB, FOSL1,
GADD45A, GDF15, GPC3, GPNMB, H1-0, H2BC8, HERPUD1, HMGCS1, HMOX1, HS3ST2, HSPA6, HSPH1, IFRD1, IGF2BP3, IGFBP5, IL1R1, INSIG1, JUN, KLF4, KRT8, LARP6, LDLR, LGALS3, LMO4, MAFF,
MAP1LC3B, MATN2, MPO, MSMO1, MT1M, NEAT1, NEDD4L, NFIL3, NGDN, NIBAN1, NR4A1, NR4A2, OSR2, PCK1, PCSK5, PDZK1IP1, PLAU, PMAIP1, PPP1R15A, PTGER3, PTN, RGCC, RORA, RRAGD, SAT1,
SCGB2A2, SELENOP, SERPINB2, SFRP1, SFRP4, SGK1, SHMT2, SLC38A1, SOX9, SPART, SPRY2, SRRM2, STAR, STC1, SYT1, TAF1D, TARS1, TFPI, TGFBI, TNFSF10, TRIB3, TSC22D1, TSC22D3, TUBB2A, TUFT1,
WLS, XBP1, YAP1

Decreased expression (59):
- CBR3 (carbonyl reductase 3)
- LYPLA1 (lysophospholipase 1)
- ID1 (inhibitor of DNA binding 1)
- NFATC3 (nuclear factor of activated T cells 3)
- OLFM1 (olfactomedin 1)
- SULF1 (sulfatase 1)
- NETO2 (neuropilin and tolloid like 2)
- FAM30A (family with sequence similarity 30 member A)
- LAMC1 (laminin subunit gamma 1)
- P2RX5 (purinergic receptor P2X 5)
- SLPI (secretory leukocyte peptidase inhibitor)
- S100A8 (S100 calcium binding protein A8)
- FABP5 (fatty acid binding protein 5)
- CD96 (CD96 molecule)
- TUBG1 (tubulin gamma 1)
- ACACB (acetyl-CoA carboxylase beta)
- USP13 (ubiquitin specific peptidase 13)
- ITGAE (integrin subunit alpha E)
- SORBS1 (sorbin and SH3 domain containing 1)
- PXMP2 (peroxisomal membrane protein 2)
- CCNE2 (cyclin E2)
- DIPK1A (divergent protein kinase domain 1A)
- MYH10 (myosin heavy chain 10)
- GNAS (GNAS complex locus)
- MARCKS (myristoylated alanine rich protein kinase C substrate)
- AKAP7 (A-kinase anchoring protein 7)
- PLK1 (polo like kinase 1)
- FSTL1 (follistatin like 1)
- ST6GAL1 (ST6 beta-galactoside alpha-2,6-sialyltransferase 1)
- C3 (complement C3)
- ADH1B (alcohol dehydrogenase 1B (class I), beta polypeptide)
- TSPAN13 (tetraspanin 13)
- PKIA (cAMP-dependent protein kinase inhibitor alpha)
- TUBB6 (tubulin beta 6 class V)
- MXRA7 (matrix remodeling associated 7)
- CALD1 (caldesmon 1)
- APBB2 (amyloid beta precursor protein binding family B member 2)
- GPC1 (glypican 1)
- MARCKSL1 (MARCKS like 1)
- RGS1 (regulator of G protein signaling 1)
- SDC1 (syndecan 1)
- KANK1 (KN motif and ankyrin repeat domains 1)
- CREB1 (cAMP responsive element binding protein 1)
- FEZ1 (fasciculation and elongation protein zeta 1)
- TNS3 (tensin 3)
- FHL1 (four and a half LIM domains 1)
- CKLF (chemokine like factor)
- SLC5A6 (solute carrier family 5 member 6)
- SRSF2 (serine and arginine rich splicing factor 2)
- LIMCH1 (LIM and calponin homology domains 1)
- ARHGEF6 (Rac/Cdc42 guanine nucleotide exchange factor 6)
- C2CD5 (C2 calcium dependent domain containing 5)
- GALNT2 (polypeptide N-acetylgalactosaminyltransferase 2)
- COG2 (component of oligomeric golgi complex 2)
- PROM1 (prominin 1)
- BGN (biglycan)
- AK1 (adenylate kinase 1)
- CDC14B (cell division cycle 14B)
- CD200 (CD200 molecule)
